geldanamycin-2688
Homo sapiens, Harmonizome dataset CMAP Signatures of Differentially Expressed Genes for Small Molecules

Set type: small molecule perturbation
Association: gene-small molecule associations by differential expression of gene following small molecule perturbation
Measurement: gene expression by microarray

Increased expression (100):
FLOT1, NR4A2, CRELD2, MBNL2, A4GNT, DNAJA1, F2RL1, GPR137, KCNE2, TANC2, CASP1, TESK1, HYOU1, SEZ6L, CRB1, IL17RC, ABHD3, TAAR3P, COL14A1, KRT17, DNAJB1, CNKSR2, AHSA1, CD84, AZGP1,
TNP2, EHD2, DCAF17, FCGR2A, HSPB1, GULP1, AASS, ATP2C1, CLCA2, HSPH1, CHORDC1, RB1, EVI5, CD8B, STARD13, SLC35F5, CD68, PPID, RRN3P1, GNA11, MDM2, TAPT1, DGKE, OTOF, THBS1,
MSRB2, PCDHGA8, PAPPA, SRSF5, SIPA1L1, SPOCK1, HOXA4, RUBCNL, SPATS2L, GJB3, BTNL8, MCTP2, GPC3, HSP90B1, ATP2B2, ZNF415, PPP1R3A, DNAJB4, HSPA2, HSPA4L, BAG3, PRKACB, FRMD4B, SERPINH1, PDE4DIP,
CNPY4, TNFRSF11B, ATP2B3, ANXA2P3, ZNF224, KCND3, MUC6, PP14571, P4HA2, PDE4B, COL1A2, TCL6, PCDHGA10, STIP1, NMU, MS4A6A, UGT2B15, NF1, RASSF8, CRYZ, IDS, FKBP4, EPB42, PEG10, CDH10

Decreased expression (100):
ABHD11 AEN APBB1IP ARPC5L BAHCC1 BATF3 BBC3 BHLHE41 BOLA1 BYSL C5AR1 C8A CBX7 CD69 CGA CHAC1 CHML CHST10 CHST12 CLEC2D CNN1 COL15A1 CPNE7 CUL9 CYP27B1
DHDDS DHRS11 DPH2 DUSP14 DUSP2 EEF2KMT ENDOG ENTPD5 EYA3 FAM86B1 FHOD1 FJX1 FOSL1 GFOD1 GID4 GIT1 GPR22 GPR68 HYAL2 IER2 INHBE IRF7 JAG2 MAPKBP1 METTL1
MOCS3 MPI MRM1 MTHFSD MXD3 MYBL1 MYC NPFFR1 NR1D2 NUDT2 PGGT1B PLA2G12A PLA2G7 POLR1G PRDM13 PRKCZ PRR7 PTGER2 PUS1 PYCR3 RGS16 RNF122 RPP25 RPUSD2 SEMA3G
SETD6 SGMS1 SKIC2 SLC10A3 SLC12A8 SLC1A5 SLC25A32 SLC29A2 SPATA2L SRD5A3 STC2 TAF4B TCTA TEC TERT THBS3 TIMP2 TMEM268 TNF TNFRSF21 TRIB3 TRMU TWNK XRCC3 ZNF215
